# BRD-K25433859_-666_HEPG2_6.0_h_10.0_um

Organism: Homo sapiens
Source: Harmonizome dataset LINCS L1000 CMAP Signatures of Differentially Expressed Genes for Small Molecules
Set type: small molecule perturbation
Association: gene-small molecule associations by differential expression of gene following small molecule perturbation
Measurement: gene expression by L1000 assay

Increased expression (51):
1060P11.3 AKR1C3 BEX4 CAST CCNE2 CLIC4 CRIP2 CYP51A1 DDIT4 FADS1 FDFT1 FDPS FGB FGFR2 FGG GAGE3 GREM1 HMGCR HMGCS1 IGFBP5 IPO13 LMO3 LRRFIP1 LUC7L3 LY75
MAGEA6 MSMO1 MTSS1 NEAT1 NT5E NTS PLAU PLXND1 PRKACB PRR15L PTPRF RAD51C SC5D SCD SESN1 SH3BGRL SMYD3 SPINK1 SQLE SRGN STC1 TMT1A TOB1 TPP1 UCP2
ZNF91

Decreased expression (36):
- ADGRL2 (adhesion G protein-coupled receptor L2)
- ANXA3 (annexin A3)
- AUTS2 (activator of transcription and developmental regulator AUTS2)
- AZGP1 (alpha-2-glycoprotein 1, zinc-binding)
- BZW2 (basic leucine zipper and W2 domains 2)
- CAVIN1 (caveolae associated protein 1)
- CELF2 (CUGBP Elav-like family member 2)
- DUSP6 (dual specificity phosphatase 6)
- EGR1 (early growth response 1)
- FABP5 (fatty acid binding protein 5)
- FHL2 (four and a half LIM domains 2)
- FOSL1 (FOS like 1, AP-1 transcription factor subunit)
- GLS (glutaminase)
- GPX1 (glutathione peroxidase 1)
- GTPBP8 (GTP binding protein 8)
- HOMER1 (homer scaffold protein 1)
- IER2 (immediate early response 2)
- IER3 (immediate early response 3)
- IFRD2 (interferon related developmental regulator 2)
- IRF1 (interferon regulatory factor 1)
- ITGA6 (integrin subunit alpha 6)
- LCN2 (lipocalin 2)
- MOCOS (molybdenum cofactor sulfurase)
- NEFH (neurofilament heavy chain)
- OAZ1 (ornithine decarboxylase antizyme 1)
- PAK1IP1 (PAK1 interacting protein 1)
- PHLDA1 (pleckstrin homology like domain family A member 1)
- PLAC8 (placenta associated 8)
- PLBD1 (phospholipase B domain containing 1)
- PPP1R15A (protein phosphatase 1 regulatory subunit 15A)
- PRDX2 (peroxiredoxin 2)
- RNPS1 (RNA binding protein with serine rich domain 1)
- SERPINB2 (serpin family B member 2)
- STK17A (serine/threonine kinase 17a)
- TM4SF1 (transmembrane 4 L six family member 1)
- TNFAIP3 (TNF alpha induced protein 3)
